# CPD002 PC3 24H-wortmannin-10.0

Organism: Homo sapiens
Source: Enrichr library LINCS L1000 Chem Pert
Set type: genes differentially expressed after treatment with a drug or compound
Resource: https://clue.io/

Up-regulated or higher (91):
TRMT5, NPY6RP, INTS3, CDV3, INPP5D, BLTP1, SPAG7, CEP85, IDUA, GABBR2, RELB, CCND2, SLC26A1, APOC4, GDI2, ZWILCH, ZXDB, PRKAR1B, BRCA2, PLCB3, MARS1, PHC1, ESRP1, CYTH2, DUSP22,
CLEC1B, TMT1A, IFRD1, KRT10, CASKIN2, FBXO11, ARPP19, EID1, CYP4A11, ADIPOR1, FUBP1, G6PC2, CHD5, POP4, L1CAM, ACTL8, CTAGE11P, CAPN10, DST, ZXDC, JAG2, CENPN, NPHP4, PPP1CA, ALDH1L1,
CDC45, ADARB1, DNAH3, HECA, AKT3, C6orf62, CD93, CCNA2, PLK1, ATP6V0E1, APLNR, ZWINT, ASGR2, DSP, PRKAR1A, AKAP13, BMP7, DENR, ARID1A, CRYZ, COL10A1, LSM14A, LMO4, SFN, ATP6V0E2,
CRB1, LAMB4, PARM1, DUSP7, WHRN, COMMD4, P4HA2, DLGAP4, HHLA1, ULK2, FAM184A, ANK1, ABCE1, ESR1, COG2, ELK4

Down-regulated or lower (47):
CLCNKB, ADCY9, DKFZP434A062, MICALL1, DNPH1, DAXX, ADGRE5, HUS1, BZW1, CLTA, CENPS, RNMT, EIF6, NUP93, NREP, CA12, EPB41L1, PTPRC, ANXA11, KNOP1, ADH5, BCR, PAICS, AURKA, NOTCH1,
EPHA3, STX1A, CCDC7, CEP135, APEH, AGL, DDX28, DCTN1, DPY19L2P2, TCF3, NALF2, CTRB2, DMWD, CR2, ANKLE2, SOX11, ATXN10, LDOC1, STAT5B, EAF2, CDKL3, BSPRY
